CA1 Hippocampal Region Changed Genes PMID15084669
Homo sapiens, Enrichr library HDSigDB Human 2021

Study: PMID:15084669
Set type: gene signatures collected for Huntington's disease research
Resource: https://www.hdinhd.org/

Genes (33):
STAC FEZF2 TMSB10 IGFBP4 CCN3 MAN2A1 LXN ANXA11 TYRO3 EGR1 BHLHE40 SULT1E1 DUSP1 ETV1 SEZ6 ELAVL4 PBX3 HSPA2 SST USP11 STMN1 PVALB FN1 SNCA MAN1A1
RAB3B DCN PRSS12 RBP4 ITPR1 SATB1 NR4A2 MEIS2
